# CPC006 A375 6H-BRD-K10705233-40.0

Organism: Homo sapiens
Source: Enrichr library LINCS L1000 Chem Pert
Set type: genes differentially expressed after treatment with a drug or compound
Resource: https://clue.io/

Up-regulated or higher (55):
- CCL25 (C-C motif chemokine ligand 25)
- CBLL1 (Cbl proto-oncogene like 1)
- FRS3 (fibroblast growth factor receptor substrate 3)
- PLS1 (plastin 1)
- ABAT (4-aminobutyrate aminotransferase)
- FOXRED2 (FAD dependent oxidoreductase domain containing 2)
- TCERG1 (transcription elongation regulator 1)
- FLNA (filamin A)
- ATP2A3 (ATPase sarcoplasmic/endoplasmic reticulum Ca2+ transporting 3)
- DYNC2LI1 (dynein cytoplasmic 2 light intermediate chain 1)
- CRY2 (cryptochrome circadian regulator 2)
- SDHAF3 (succinate dehydrogenase complex assembly factor 3)
- ASMT (acetylserotonin O-methyltransferase)
- CCDC144A (coiled-coil domain containing 144A)
- NOTCH1 (notch receptor 1)
- FBN1 (fibrillin 1)
- YJU2 (YJU2 splicing factor homolog)
- PKP3 (plakophilin 3)
- GAR1 (GAR1 ribonucleoprotein)
- CFH (complement factor H)
- GYS1 (glycogen synthase 1)
- CDH3 (cadherin 3)
- HLF (HLF transcription factor, PAR bZIP family member)
- AP2S1 (adaptor related protein complex 2 subunit sigma 1)
- PRKAG2 (protein kinase AMP-activated non-catalytic subunit gamma 2)
- PTK2B (protein tyrosine kinase 2 beta)
- CACYBP (calcyclin binding protein)
- MNAT1 (MNAT1 component of CDK activating kinase)
- DPM2 (dolichyl-phosphate mannosyltransferase subunit 2, regulatory)
- FLT1 (fms related receptor tyrosine kinase 1)
- JPT2 (Jupiter microtubule associated homolog 2)
- NOSIP (nitric oxide synthase interacting protein)
- SMC1A (structural maintenance of chromosomes 1A)
- ZZEF1 (zinc finger ZZ-type and EF-hand domain containing 1)
- CAV2 (caveolin 2)
- ZP2 (zona pellucida glycoprotein 2)
- C5 (complement C5)
- ADCYAP1 (adenylate cyclase activating polypeptide 1)
- VWA7 (von Willebrand factor A domain containing 7)
- DNMT3L (DNA methyltransferase 3 like)
- EPOR (erythropoietin receptor)
- GDI2 (GDP dissociation inhibitor 2)
- CCND1 (cyclin D1)
- UBQLN2 (ubiquilin 2)
- POLE2 (DNA polymerase epsilon 2, accessory subunit)
- FBXL12 (F-box and leucine rich repeat protein 12)
- AKR1C2 (aldo-keto reductase family 1 member C2)
- AGO2 (argonaute RISC catalytic component 2)
- C2CD5 (C2 calcium dependent domain containing 5)
- HDC (histidine decarboxylase)
- CLDN7 (claudin 7)
- ARHGEF3 (Rho guanine nucleotide exchange factor 3)
- THAP11 (THAP domain containing 11)
- ADH5 (alcohol dehydrogenase 5 (class III), chi polypeptide)
- KIF5C (kinesin family member 5C)

Down-regulated or lower (15):
- TMEM230 (transmembrane protein 230)
- ARHGAP25 (Rho GTPase activating protein 25)
- BABAM2 (BRISC and BRCA1 A complex member 2)
- CES3 (carboxylesterase 3)
- ELOC (elongin C)
- EGFR (epidermal growth factor receptor)
- PTK2 (protein tyrosine kinase 2)
- ATRX (ATRX chromatin remodeler)
- CEP135 (centrosomal protein 135)
- C6orf62 (chromosome 6 open reading frame 62)
- RPN1 (ribophorin I)
- HLA-DMA (major histocompatibility complex, class II, DM alpha)
- COPB2 (coat protein complex I subunit beta 2)
- CLOCK (clock circadian regulator)
- POP4 (POP4 ribonuclease P/MRP subunit)
